Gene list: Tetracaine-24 mg/kg in Corn Oil-Rat-Heart-1d
Species: Rattus norvegicus
Database: Enrichr library DrugMatrix
Set type: genes differentially expressed in rat or human cells and tissues after a compound
Resource: https://ntp.niehs.nih.gov/drugmatrix/

Up-regulated or higher (306):
Abra, Acadl, Acads, Acadvl, Acat1, Acss2, Acta1, Actn2, Adamts1, Akr1a1, Alas1, Alkbh3, Ankmy2, Aopep, Arhgap21, Arhgef12, Arhgef7, Arl6ip5, Atf3, Atp1b1, Atp5f1a, Atp5f1c, Atp5f1d, Atp5mc3, Atp5mf,
Babam1, Bag3, Bag6, Bsg, Btg2, Bud31, C7h8orf82, Cavin2, Cavin3, Ccl6, Ccn2, Cd74, Cdc5l, Cdipt, Cfap20, Cfl1, Chchd3, Cic, Cipc, Cisd3, Ckm, Clu, Col2a1, Col6a3, Cope,
Cops2, Cops4, Cops6, Cops9, Coq3, Coq5, Coq7, Cox7b, Cpt1b, Crat, Crym, Csrp3, Ctsf, Cuta, Dcxr, Decr1, Depp1, Dhdds, Diaph1, Dnajc15, Dnlz, Dnpep, Doc2g, Dus1l, Dync1li2,
Eef1b2, Eef2, Ehd1, Ehd2, Ehd4, Eif4a1, Eif5, Eif5b-ps1, Emc10, Enc1, Etfb, Ezr, Fabp4, Fahd2a, Fam111a, Fam162a, Fam98a, Fbxw5, Flna, Fmnl3, Fos, Fth1, Gabarap, Gadd45gip1, Gbe1,
Gc, Glrx3, Glul, Gpat4, Grpel1, Gstp1, Hccs, Hcfc1r1, Hddc3, Hhatl, Hip1, Hmgn1, Hnrnpm, Hrc, Hspa8, Hspb6, Hspb7, Htra3, Ifngr1, Igfbp5, Immt, Inpp5a, Ipo13, Iqsec2, Irf7,
Itgb1bp2, Itpa, Ivd, Kank1, Kars1, Kcna2, Kcnt1, Kdelr1, Klf4, Kmt2b, Lage3, Lama4, Lamb1, Lamtor2, Laptm4b, Ldaf1, Ldb3, Ldhal1, Lgals1, Lgals3bp, Lmcd1, Lmod2, LOC100125365, Luc7l2, Macrod1,
Mbd3, Mcrip2, Mdh1, Med25, Memo1, Mfge8, Mif, Mmp14, Mpnd, Mpst, Mrpl16, Mrpl27, Mrpl30, Mrpl32, Mrpl4, Mrpl41, Mrpl43, Mrpl45, Mrps14, Mrps23, Mrps25, Mrps28, Mrps33, Msrb1, Mtx2,
Myadm, Myl3, Nap1l4, Ncdn, Ndufa10l1, Ndufa5, Ndufaf3, Ndufb5, Ndufb7, Ndufb8, Ndufs2, Ndufs6, Ndufs7, Ndufv2, Nedd8, Nek9, Nfe2l1, Nfib, Ngdn, Nisch, Nme2, Nnt, Nomo1, Oas1k, Obscn,
Ola1, Park7, Pcca, Pdlim1, Pdlim3, Pdp1, Penk, Per1, Pfdn5, Pgm2, Phospho1, Phpt1, Pitpnb, Pkig, Pkp2, Plin3, Pmvk, Pofut2, Ppp2cb, Psenen, Psma2, Psma4, Psmb4, Psmb7, Psmc4,
Psmd13, Psmd4, Psme1, Ptgis, Ptgr2, Pxmp2, Ran, Rbis, Rela, RGD1563521, Rhoc, Rpl21, Rpl29, Rpl32, Rpl35a, Rpl6, Rps10, Rps11, Rps17, Rps20, Rps3a, Rps5, Rps7-ps20, Rps8, Rrbp1,
Rrp7a, Rtn2, S100a13, S100a16, Samd9, Samm50, Sdf4, Serf2, Sertad1, Sh3bgr, Slc6a8, Sln, Smad5, Smap2, Son, Sorbs1, Spink8, Spop, St3gal5, St3gal6, Stmn1, Tagln2, Tfam, Tgm2, Tgoln2,
Timm10, Timm13, Tln1, Tmem38a, Tnni3, Tnnt2, Tob2, Tpm1, Tpm2, Tppp3, Tprg1l, Tpt1, Trak1, Trim35, Trim72, Ttc1, Ttc13, Tyrobp, Ucp2, Uqcc2, Uqcrh, Urod, Use1, Vdac3, Vegfa,
Vim, Wdr1, Wdr18, Wsb2, Xirp1, Ybx3

Down-regulated or lower (293):
Slain2, Insig2, Tmed4, Klc1, Sdhd, Pdcd6ip, Sox18, Srsf11, Pnp, Plekhb2, Pacsin2, Mgat3, Rock2, Kiaa1191, Snx3, Camk1, Sorbs2, Prdx2, Klhl7, Fyttd1, Calm2, Ndufb10, Stard7, Selenop, Ptges2,
Idh3g, Tspan3, LOC690109, Ppif, Ywhah, Cpd, Pln, Hacd1, Rcan2, Cpeb4, Fech, Pyroxd2, Hbp1, Tnni3k, Ackr3, Col4a1, Retsat, Tjp1, Vdac2, Cdc42, Ldha, Hadhb, Lamtor1, Sgcb, Mcee,
Med24, Slc2a4, Col4a5, Coa5, Pecr, Rpsa, Cox5a, Atad1, Pcmtd2, Hprt1, Dock9, LOC120102456, Gja1, Fndc3b, Pnrc1, Acaa2, Pdk4, Acsl1, Rpl10a, Tmem14c, Mims1, Id3, Cxxc5, Cd1d1, Glod5,
Rrad, Cd63, Sptbn1, Arf4, Ak3, Suclg1, Pgap6, Lamp2, Itgb1bp1, Hnrnpk, Ltbp4, Mef2a, Wbp2, Lhfpl6, Sod2, Echs1, Bzw1, Cryab, Pole4, Dcph1, Dynll1, Cd48, Dek, Cbfb, Bckdhb,
Rhot1, Pcsk6, Nek7, Slc35f5, Cisd1, Golga4, Sparcl1, LOC685548, Pgam1, Jade1, Lamtor3, Ccdc47, Selenof, Srsf5, Smim7, Mag, Dsp, Rab11b, Slc25a3, LOC120101643, Dars1, Ciapin1, Efr3a, Prps1, Ppp2r1b,
Hspe1, Aifm1, Copa, Cycs, Sparc, Txnip, Mtm1, Psma1, Ctsd, Nexn, Higd2a, Fbxw11, Ppm1b, Rmnd5a, Nedd4, C1qbp, Ppa1, Uso1, Isca1, Mgp, Slc16a1, Poglut3, Bhlhe41, Hipk1, Cul3,
Bri3, Hmga2, Mdh2, Cyp51, Ythdf3, Npm1, Tmem65, Mpc1, Lix1l, Phb2, Mrfap1, Cavin1, Tpm4, Rps6, Podxl, Ctsc, Dstn, Mrps7, Casq2, Ppp1cc, Herpud1, Hsbp1, Selenow, Wls, Dusp7,
Map2k1, Dlat, Folr1, Rtl8a, Slc25a4, Azi2, Tnfsf12, Hk1, Ivns1abp, Csde1, Hspa5, Ndrg4, Anp32e, Atp1b3, Schip1, Gfm1, Zfp36l1, Lsm14a, Atp5mc1, Kansl2, Cox8b, Canx, Apoo, Fkbp1a, Dennd5a,
Sdcbp, Inhbe, Uqcrc2, Pnrc2, Gpc1, Ybx1, Ppp2ca, Btbd1, Pla2g5, Ppp1cb, Hibadh, Kgd4, Gyg1, C1h19orf12, Cav1, Stat3, RT1-Da, Atp5po, Acadm, Mavs, Timm17a, Baat, Atp5pb, Rnf5, Atp5mc2,
Ndufaf8, Gypc, Cs, Acox1, Rtn1, Fhl2, Marchf6, Nudt4, Gnb1, Snw1, Egln3, Cdk19, Hfe, Rhoa, P4hb, Ndufb11, Map3k12, C17h6orf62-ps1, Lum, Thada, Hnrnpa1, Fam174a, G0s2, Cd36, Hadh,
Mat2b, Fhl1, Napa, Rab11a, Rraga, Calm3, Gadd45a, Mybpc3, Fh, Sypl1, Gdi2, Tacr1, Tram1, Adprhl1, Tcp11l2, Popdc2, Bcap31, Itm2c, Itgb1, Bola3, Pabir1, Tmed2, Pgk1, Slc38a2, Eci3,
Golga7, Txn1, Rpl39, Mmrn2, Anxa5, Ddx6, Perp, Dcn, Timm23, Prkar2a, Nlgn2, Adora3, Ube2b, Cox15, Emc2, Rheb, Ccng1, Egln1
